# PDCL

Organism: Homo sapiens
Source: Harmonizome dataset CM4AI KOLF21J CRISPRi Gene Perturbation Atlas
Set type: gene perturbation
Association: gene-gene perturbation associations by differential expression of gene A following perturbation of gene B
Measurement: gene expression by RNA-seq

phosducin-like. Phosducin-like protein is a putative modulator of heterotrimeric G proteins. The protein shares extensive amino acid sequence homology with phosducin, a phosphoprotein expressed in retina and pineal gland. Both phosducin-like protein and phosphoducin have been shown to regulate G-protein signaling by binding to the beta-gamma subunits of G proteins. [provided by RefSeq, Jul 2008] (NCBI Entrez Gene Database, 5082)

Increased expression (347):
CCDC60, VWC2, HTR3A, FOXJ2, TESK1, TCL1A, CATSPER4, ASPG, RNF207, SLC25A28, NRK, NEFH, CHRNA4, TBXAS1, PTPN5, TMBIM1, HSPB6, ZNF425, IL5, HAPLN1, CEP192, TEKT5, CFAP46, AGO3, GMPR,
PPIP5K1, ARSD, SRRM5, DCHS2, SLC22A6, PPP2R5B, DRC11, SMC1B, CTF1, FNDC5, C22orf15, GABBR2, ZBTB12, TMSB15C, PMM1, SAPCD2, GGACT, GFRA1, HEATR9, JAG2, MAGEA4, EGFL6, SLC5A9, TNFRSF13C, NOD2,
VWA5B1, KLRD1, ADCK5, IZUMO3, ENTHD1, DEGS2, HORMAD2, DUS3L, SEZ6, ADGRE5, TNFRSF6B, DUSP10, BHLHE40, PTGER2, ZNF613, LRRC10B, SH3RF2, CD164L2, MOGAT1, KIAA2012, OXCT2, FOXL2NB, CBY3, PLK5, TMEM140,
IFI6, COL15A1, LRRC63, SLC44A4, PPT2, SFTPB, VSTM2B, TINCR, FREM3, RCSD1, KCNJ2, SLC22A13, CACNA1F, ADAM33, SULT1A2, CEP295NL, NFAM1, NAGS, PRTG, FSD2, MID2, FBXO8, ARSI, NAA11, CIMIP4,
PCDHA6, HPSE, CLDN15, ALX3, MYH1, TNNC1, HEY1, ELOVL3, C20orf203, OR6F1, ANO3, ABCC11, TMPRSS7, MAP6D1, SPATC1, CD70, GBP4, PHF24, HEMK2, UQCC5, TMEM238L, C2orf92, CFAP90, NPIPB2, PEAK3,
CHCT1, SLC49A3, RTL5, CATSPERE, MINAR2, GUCY1B1, SMIM41, LTO1, ABRAXAS2, TUBA4B, FAM107A, DLK2, GLYCTK, GAPDHS, CHRD, SLC25A18, TRIM68, PANX2, IRF7, ELAVL3, SPDYE6, ANGPT1, PIGA, STK40, IL4I1,
STKLD1, EGFLAM, NAPSA, CLGN, GOLGA6L4, PRG4, BEST2, ABCB11, C21orf91, GLIPR1L2, C1QTNF9, PRRT1, ESR1, SLC9A2, MYH11, FBXW12, ADGRG1, TLR5, STYK1, MSX1, CTU1, GRHL3, P2RX7, JSRP1, TLL2,
KAZALD1, PDXDC1, FBP2, SLC11A1, TREH, HSD17B2, MAB21L1, POU2AF1, TMEFF2, ENTPD3, SHISA4, SPATA45, EFHD1, ZNF540, LRRIQ3, CYP2A6, JMJD6, CAV2, YAF2, DUSP26, KCNK7, KRTAP5-10, ABCG2, GAB3, MZT2A,
HDAC10, ZNF541, EBLN2, SV2B, TNN, LYG1, PPP1R14D, FBXO48, MYH7B, CYP2D6, RIBC2, RAPGEF3, HLA-F, ELP6, CDC42EP5, ARHGAP40, HLA-DMB, ADAM11, PATL2, NR1D1, NLRP14, ITGAL, CHST2, SEL1L2, GNMT,
NCR1, SIRPA, OCM, CRYBA4, CD200R1, EPHA8, NT5DC4, SMIM17, PLD6, TPTE2, NFKBID, MYO15B, PEX11G, NT5C1A, NOBOX, DND1, TRHR, CD33, WNT5B, SOX30, RUMY1, TMEM221, DHRS1, CBR3, XCR1,
SGSH, FRMPD2, SAP25, ELMOD1, ANPEP, IL17D, ZNF648, FILIP1, ACADS, IRX4, BOD1L1, MAFA, CCR10, OR5A2, NLRP1, SLC25A34, NLRP7, KIF19, ZBED6, CMTM8, UGT3A1, IRF2BP1, ARMCX5, BMP2, IL2RB,
RASL12, RGN, HSF5, CLEC14A, TBCD, LIG4, TMC2, TP53TG5, SULT1C4, ADM2, KCNK13, NWD1, ITIH4, FGF10, FSTL3, FAM110D, GRM5, SLC35F1, NDUFA7, FOXRED2, STON1, ARL13B, KIF3B, SHISA6, TRAF3IP2,
GPR161, ERC2, PHC1, MRPS28, CLMP, CDCA8, PIGN, ANO8, MEF2B, ARRDC1, TRIM8, GRPR, IGSF21, DCTN2, MARK1, FBXO2, GALNT13, MACROD1, C1orf159, ZNF761, AGAP1, RFX1, FERMT2, CLDN10, SACS,
STIMATE, ITGA3, ZNF814, OXNAD1, TLN2, TRIP12, P3H2, KIT, CDK15, TULP1, USP21, PSMB9, ZSCAN1, PURA, CYB561D1, PLCZ1, CLDN5, FTCD, RPS6KA4, GPN2, CCNQ, CNTNAP2

Decreased expression (211):
ANAPC10, UBQLN4, NME6, PPFIBP2, BRAT1, IFI27L1, LMAN2L, ZDHHC19, SOWAHC, TMEM67, ARMC6, SMPD4, CORO1B, PLXNA1, ADAMTS10, MAP4, SYT9, NOP16, SP110, MPV17L2, NRM, ATP6V0E2, H3C7, TMEM59L, EGR1,
PEX13, FRRS1L, KLF10, STK10, CCDC28A, TNNT2, LOC124904942, DDX20, TM9SF4, ROMO1, ZNF75A, PDLIM7, HEXIM1, ARL2BP, CCT4, ELMOD3, SLC25A22, FAM120AOS, HACD2, NDUFA5, MRPL49, EIF5A2, PPP1R9A, MRPL39, NHERF2,
BOP1, MRPL52, ZNF594, ZNF420, DHRS13, RACK1, UBALD1, SLC35F5, USP15, ADGRG5, HAUS3, TUBA1A, PDCL, FHIP2A, RPL12, SASH1, PIGBOS1, PABIR1, KDM6B, SPDYE21, CCT7, CDKN1C, DCDC2, PGAM1, PLPP7,
COA5, FOXB1, TNFAIP2, INA, SLC8B1, CFAP77, CXCL6, ADAMTSL1, F8A1, FAM13C, CLDN3, ARHGAP18, CHRNE, DLC1, ZNF862, TAS2R4, UBXN6, CIDEB, SPDYE18, DACH1, MUC3A, PYROXD2, IGFLR1, TRPC5, LIX1L,
CNP, MNMIP1, USP27X, MVB12A, SH2D2A, SPATA21, BIK, SMAD7, PCDHGA5, CCDC172, NPY1R, PLEKHF1, RWDD2B, KCNH5, GRIK1, ZC3HAV1L, TAC3, MCF2, ZFAND2B, ENDOG, KRT7, PALM, DPEP3, FAM8A1, RNFT1,
RASGEF1C, ALG10, LAG3, BOC, PYY, CDC42EP4, EVI2B, MPC1, BDNF, UBOX5, MAGEL2, KCTD18, CHMP6, GALNT4, CDK10, TMEM65, EMC6, JRK, PCTP, PMEL, PCBP2, FRMD6, ABRACL, YTHDF2, UTP23,
SLC38A7, GRM8, RTCA, MCTS1, RBM47, ACOT7, YIPF1, HELLS, RNASEH2B, DSN1, PDK3, NKRF, SLC12A4, PCMT1, EXT1, ARV1, PAIP2, CGREF1, POLM, TMEM130, PCDH15, FAM133A, TAS2R20, CKMT1A, GDAP1,
TNFRSF10C, KCNJ10, AP4B1, POPDC1, CXXC4, TTC6, UBE2D1, GMPPA, ST8SIA5, TRAF1, PIGF, ZNF439, ZNF419, DHX29, KIF1C, ZC3H14, PSAT1, DNTTIP1, ZC3H7B, C18orf54, UPF3B, CASP2, URM1, SKI, ERC1,
LDOC1, FDXR, MYL12B, FLAD1, SLC25A6, TBC1D20, DERL1, B3GLCT, ZNF10, COX7A2L, ENOSF1
